Set: CLCN1
Species: Homo sapiens
Database: Harmonizome dataset LINCS L1000 CMAP CRISPR Knockout Consensus Signatures
Description: chloride channel, voltage-sensitive 1. The CLCN family of voltage-dependent chloride channel genes comprises nine members (CLCN1-7, Ka and Kb) which demonstrate quite diverse functional characteristics while sharing significant sequence homology. The protein encoded by this gene regulates the electric excitability of the skeletal muscle membrane. Mutations in this gene cause two forms of inherited human muscle disorders: recessive generalized myotonia congenita (Becker) and dominant myotonia (Thomsen). Alternative splicing results in multiple transcript variants. [provided by RefSeq, Mar 2012] (NCBI Entrez Gene Database, 1180)
Link: https://ncbi.nlm.nih.gov/gene/1180
Set type: gene perturbation
Association: gene-gene associations by differential expression of gene A following perturbation of gene B
Measurement: gene expression by L1000 assay

Increased expression (250):
XIC, DIPK1A, TXNDC9, CHKB, XPO7, SPOCK1, QPCT, ALCAM, GNAS, SERPINA1, NEBL, FABP1, HS2ST1, CXCL11, KLF10, EPHB2, MATN2, LEF1, NVL, SPARC, AOC1, CXCL13, DNAJC12, MAOA, CMAHP,
NFKBIE, GEM, PCP4, SALL1, IARS2, ESD, AMACR, SELENBP1, LGR5, SLC39A8, ENO2, TSPAN7, CXCL3, RUBCNL, CDC42EP3, TOX3, SMC1A, PLPP1, NHS, TICAM1, STC1, SCUBE2, SORD, SPON1, PCCA,
CTSH, ACP3, SCNN1A, SATB2, NSDHL, GREB1, CDH2, NCAM1, ESR1, CD27, TIMM9, STK26, NEDD9, TSPYL4, PIP5K1B, CCNB1, RGCC, SNAP25, TGM2, IDO1, PLN, LEFTY1, KDM6A, SLC26A2, PRKD1,
SCG5, HSD11B2, COL4A6, LIPT1, LY75, TMPRSS2, GPNMB, RDH11, MSMO1, C1QTNF3, MYO1D, GCH1, SVIL, SHROOM2, FAS, DEGS1, PDCD4, SLC44A4, WFDC2, FZD5, ARHGEF3, HAT1, THOC7, MAB21L2, STMN2,
CEP68, NOX1, DPYSL3, ALDH5A1, CST1, SGCB, PFN2, CHN2, TGFBI, CD74, RCAN1, GPRASP1, ORC4, RAB11FIP2, FOXA2, SLC39A14, TXNL4B, HSD17B6, NAB1, CERS6, MT1G, PRAME, LPXN, MT2A, CD200,
EMX2, PTPRO, MT1F, LRRC17, ST6GAL1, CXCL1, RIMBP2, CNIH4, SERPINI1, EAF2, INTS6, VLDLR, ADCY1, OSBPL10, RGS10, CYP39A1, PRKD3, RBM7, ZBTB10, MARCKSL1, TSC22D1, IRF8, EGR3, PLCL1, TOMM20,
GDI2, TNS3, MEIS1, PDZRN3, ITGAV, TNFAIP3, CETN2, KLHL23, C14orf132, WDR26, CRYM, HOXA10, DIP2C, CFAP20, CHCHD7, CEACAM5, VSNL1, PNOC, KRCC1, AKT3, ABCB1, CHRDL1, RGS13, ADAMDEC1, RAMP1,
NBEA, AKAP11, LAMP3, SINHCAF, WIPF1, SH3YL1, SELENOP, XK, ST13, ATXN1, TENM1, HEPH, NIPSNAP1, CDH13, ECI2, PLAT, TMEM243, PPM1D, NAT1, WT1, WASHC3, SGPP1, TRAPPC2, FBXO28, COL4A5,
MED14, MSLN, LBH, C1GALT1, HOXB13, ZBTB11, ALDOC, CCDC59, DMTF1, ENPP1, LMO3, SLC5A6, ALDH1A2, BCHE, PPP2R3C, ZBTB1, TRAF5, EBAG9, CNN1, PSMD10, TXNIP, SLC25A12, CD2, NUDT21, BASP1,
TRIM22, PRUNE2, SRPX, CLDN3, NPY, CLIC5, APIP, USP9X, ARHGAP6, CHGB, RTN1, TARBP1, SQLE, CCNI, MIA3, SLC25A46, CAMK2N1, MAP2K6, DLEU1, DMD, SLC1A1, PIGP, WDR33, COL18A1, PRKACB

Decreased expression (250):
RPS4Y1, TACSTD2, KRT17, STK10, PXDN, KRT19, GATM, KRT7, TSPO, FST, KRT5, AZGP1, LTF, S100A8, TMEM45A, WSB1, KRT14, S100A9, SERPINB5, EIF1AY, KDM5D, DKK1, PLK2, BLTP2, ZNF160,
GRB7, SCGB2A2, HSD17B2, DEPP1, CA2, AKAP12, TRIP6, PLAAT3, TYMP, TM4SF4, MGLL, CRABP2, S100P, EZR, RTN2, MYBPC1, PRKAR2B, FBXW12, AMDHD2, ANXA3, ZNF721, KRT23, PAPSS2, PRR11, DDX3Y,
LYPD3, DHRS2, LCP1, NOTCH2NLA, PIP, DNAJA3, MELK, CXCL8, TFRC, ATP8B1, SERPINE2, MFAP2, GPX4, CAV2, SPON2, ASS1, TPBG, ZNF611, KCNJ2, KLF6, LY6D, SPINK1, TNIK, S100A2, NTRK2,
FIS1, SYNM, MYO6, ADIPOQ, NEAT1, ANXA1, AKR1B10, PTP4A3, SCGB1D2, PCDH17, RAP2B, RND3, CRISP3, SOD2, LYVE1, TTN, HLA-DQA1, TP63, NUSAP1, ANXA10, SPRR3, ZNF562, TRIM29, BMP2, PLIN1,
TCN1, SCD5, OPHN1, ISYNA1, KRT6B, IRS2, KRT15, FRS2, ZBTB20, BEX3, DIP2A, PPP1R1A, HSPB8, ARHGAP29, SLN, KAZN, CTSG, IFRD2, TESC, ZNF91, FABP4, PTN, SFN, TNNI2, HAUS2,
CLU, VPS37B, DDX21, GSDMB, TK1, IKBKE, NARF, CYBA, CPM, EIF5A, TNFAIP2, CAMP, CNN3, RYR1, SLPI, PLIN2, CORO2A, RXRA, ZNF665, AGAP1, YBX3, TYMS, CTDSPL, GOLGA8A, DSP,
NHERF1, VPS16, GABRP, GTF2H3, AGPAT2, DSG3, PHC2, ADIRF, CARD8, SPRR1B, PILRB, SLC75A1, ELN, MBL2, STAB1, VNN1, FAM131A, ALPK1, RASSF2, ABCC3, ATP1A2, TFF2, CIDEA, NR2F1, DHDDS,
NXF3, VPS35, FBN2, GLTP, MGAT4B, HSPA1A, CCP110, HOMER3, SPP1, RNF24, LY6E, PLPP2, ZNF224, SPRR1A, BST2, MEST, COLGALT1, C1QA, CTNND2, ABLIM1, TFAP2C, MAOB, APOC1, CRP, MB,
ARNT2, SCD, DDR2, KLK5, MTCL1, FAM193B, DYNC1LI2, AHNAK, ADAM8, NPIPB3, DUSP5, KLF2, DAPK1, SLC2A6, P4HB, AK1, RGL1, GAREM1, PTGIS, SPN, TNNT1, ADI1, TAGLN, ANXA4, ABHD17A,
VSIG4, F13A1, RELB, RNASE1, HEBP2, MAPKBP1, SIRPA, MGAM, ALDH1A3, MET, KRT13, KRT18, CUL9, MYL1, LGALS3, ZNF331, C3AR1, GPX1, KRT8, ALDH3B2, NME3, DEFA4, MPST, CFD, MYBPC2
